Organism: Mus musculus (genes given as human orthologs)
Source: Harmonizome dataset RummaGEO Gene Perturbation Signatures
Set type: gene perturbation
Association: gene-gene perturbation associations by differential expression of genes across RNA-seq samples from NCBI GEO
Measurement: gene expression by RNA-seq

Increased expression (712):
ABHD12, ABHD17A, ABHD8, ACBD5, ACHE, ACKR3, ACOD1, ADAMTSL5, ADGRB1, ADGRB2, ADH4, ADIPOR2, ADISSP, ADPRM, AFAP1, AGA, AGFG1, AGGF1, AIG1, AK4, AKT1S1, AKTIP, ALDOA, ALKBH5, ALKBH6,
AMIGO2, AMPD3, ANAPC2, ANKRD13D, ANKRD37, ANKRD46, ANKS3, ANO3, ANTXR2, ANXA5, AP3D1, AP3M2, AP3S1, APBA3, APLP1, APOLD1, ARFIP2, ARHGAP27, ARHGEF1, ARL2, ARMCX6, ARPC1B, ARRDC3, ASAH1, ASB6,
ASCL2, ASCL3, ASPH, ASPHD2, ATF5, ATF6B, ATL1, ATP13A2, ATP6V0E2, ATP7B, ATPAF1, ATXN7L1, B2M, B3GNT2, BBX, BCHE, BCL2L2, BCR, BDNF, BFSP1, BLCAP, BLOC1S3, BLOC1S4, BMP8A, BNIP3,
BNIP3L, BORCS6, BRD2, BROX, BTBD1, BTN2A2, C11orf97, C19orf12, C19orf33, C1QTNF2, C2orf81, C9orf78, CA11, CACNB3, CADM2, CAMKK1, CAMLG, CAMSAP2, CANT1, CAPN5, CAST, CAV2, CBARP, CBR1, CCDC126,
CCDC85B, CCK, CCL28, CCND1, CCNG1, CCNG2, CCPG1, CD164, CD302, CDC37, CDC42BPG, CDC50A, CDKL4, CDKN1C, CEBPB, CEP164, CEP19, CEPT1, CFAP210, CFAP36, CFAP69, CFAP92, CFLAR, CHGA, CHMP2B,
CHMP5, CHPF, CIAO1, CIRSR, CLDN7, CLN5, CLSTN1, CLTB, CMIP, CNKSR1, CNNM1, COL2A1, COLGALT2, CPNE1, CPT1C, CRBN, CREBL2, CREM, CRLS1, CSPP1, CTNNAL1, CTSB, CTSO, CTSZ, CYB5D1,
CYP24A1, CYP27A1, CYSRT1, DAGLA, DAP, DAPK3, DBP, DCTN1, DCUN1D3, DDIT3, DDIT4L, DEF6, DHH, DHRS7, DIPK1B, DLG3, DNAAF10, DNAI4, DNAJA4, DNAJC6, DOHH, DPP7, DTX1, DUSP1, DYDC2,
DYNC1LI2, DYNLL2, E2F6, ECEL1, EEIG1, EFCC1, EFNA3, EGLN1, EGLN2, EIF1B, EIF2AK2, ELAVL2, ELMO1, ELMO2, EMC7, ENTREP3, EOMES, EPGN, EPHX1, EPS8, EREG, ERLEC1, ERO1A, ERP27, ETNK1,
ETNK2, ETV1, EXD1, EXOC2, FAM117B, FAM131A, FAM162A, FAM174A, FAM174B, FAM174C, FAM181B, FAM43B, FAM8A1, FAT2, FBXW2, FCSK, FGF2, FICD, FLII, FOXRED2, FRAT2, FSD1, FUCA1, GABARAPL1, GAS7,
GASK1B, GBA1, GDF11, GGACT, GGCT, GGH, GGTA1, GHDC, GIGYF2, GINM1, GJA1, GJC2, GLMP, GMNN, GMPR2, GNAZ, GNB4, GNB5, GNPTG, GNS, GOLGA4, GPATCH11, GPN2, GPR108, GPR35,
GPR4, GPRIN1, GRIK2, GRM4, GTPBP6, H1-2, H3C1, H3C13, HAP1, HAPLN1, HCN2, HDAC6, HERPUD2, HGS, HK1, HLA-DMA, HLTF, HM13, HMG20A, HMGA1, HMGA2, HMOX1, HOXB4, HS3ST6, HSD17B11,
HSF4, HSPA12A, HSPA13, HSPA1A, HSPB7, HTATIP2, HTRA4, HYKK, IFIT2, IK, IL15, IL17RC, IL4R, INHBA, INKA2, INSL6, IQCN, IRF2BP2, ISG20, ITFG1, ITGB5, ITM2C, ITPK1, JADE1, JMJD6,
JPH4, KATNAL2, KCNA1, KCNAB2, KCNH1, KCNH3, KCNJ2, KCTD10, KEAP1, KIF1B, KIF1C, KIFBP, KITLG, KLC1, KLHL32, KRCC1, KRT20, LAMP1, LAMTOR2, LAPTM4B, LATS2, LDAF1, LGI2, LIG4, LIMS2,
LMAN2, LNPEP, LONP2, LONRF2, LPAR1, LPXN, LRCH1, LRP11, LRRC28, LRRC57, LRRK2, LRSAM1, LTO1, LURAP1, LZTS2, MAFF, MAGEH1, MAGI2, MAP3K10, MAP3K12, MAP3K13, MAP4K5, MAP6, MAPK1, MARCHF9,
MBNL1, MCFD2, MCTP1, MCUB, MDM2, MEDAG, MELTF, MESD, MFSD6, MFSD8, MGAT2, MGAT4A, MGAT5, MIB2, MICU1, MIP, MKNK1, MLKL, MPP1, MRAS, MRPL34, MSANTD4, MTHFSD, MTX1, MUS81,
MXI1, MYO5A, MYO5C, MYPOP, NAA30, NAA80, NAAA, NADK2, NAGPA, NALF1, NALF2, NAMPT, NAP1L2, NAP1L3, NAT14, NAXD, NBEAL1, NBL1, NCK1, NDN, NDRG4, NEFL, NEK7, NELL1, NFASC,
NFKBIL1, NIBAN2, NIPSNAP1, NIT1, NOVA2, NPB, NPC2, NPDC1, NPSR1, NPTN, NQO2, NR1D1, NR3C2, NTN3, NTN4, NUB1, NUDT12, NUMA1, NUP62CL, NUPR1, NXPH4, OCA2, ODR4, OR51A7, OSBPL9,
OSTF1, OSTM1, OTUD3, PACSIN3, PAF1, PALS1, PAX5, PCDH8, PCDH9, PCDHA11, PCDHA12, PDCD6IP, PDPN, PERP, PEX13, PEX14, PEX6, PFKFB3, PFKL, PGAM1, PGLS, PHKB, PHTF1, PIERCE1, PIGH,
PIGK, PIK3R2, PKM, PLAG1, PLEKHB2, PLEKHO2, PNPLA3, PNRC1, POMGNT2, POR, POU2F3, POU3F4, PPME1, PPP1R12C, PPP1R37, PPP2R5E, PPP4R4, PREX1, PRKAA2, PRKCSH, PRMT2, PROCR, PRR13, PRRG1, PRSS12,
PTGS1, PTPN22, PTPN5, PTPRE, PTPRF, PTTG1IP, QPCT, QRICH2, RAB11FIP4, RAB19, RAB21, RAB29, RAB2A, RAB33A, RAB5A, RAB5C, RAB7B, RALA, RAMP3, RAP1GAP, RARG, RASGEF1A, RASL10B, RB1CC1, RBBP9,
RBM47, RBPJ, RBPJL, RC3H1, RDH14, REC114, RELA, REPIN1, RHOV, RHPN1, RIDA, RIGI, RIMKLA, RIPK2, RND2, RNF10, RNF13, RNF130, RNF166, RNF19A, RNF2, RNF5, ROBO3, ROCK2, ROM1,
RPS6KA6, RSPO1, RUNDC1, RXRG, SACM1L, SAMD4B, SAMTOR, SBDS, SBNO2, SCAMP1, SCUBE3, SDCBP, SDCCAG8, SDF4, SEC14L1, SEC62, SEH1L, SELENOM, SELENOW, SERINC3, SESTD1, SGK1, SGSH, SH3GLB2, SIK3,
SIPA1L3, SLC12A5, SLC16A13, SLC16A8, SLC19A2, SLC25A1, SLC25A23, SLC25A35, SLC25A36, SLC2A1, SLC2A8, SLC2A9, SLC33A2, SLC35A5, SLC35F6, SLC38A3, SLC39A6, SLC48A1, SLC66A3, SLC9D1, SLMAP, SLU7, SMARCC2, SMPD1, SMURF2,
SNAP47, SNPH, SNRPN, SNUPN, SNX21, SNX29, SNX6, SNX9, SOD3, SPP1, SPTBN1, SRP14, STEAP2, STOM, STXBP2, SUMF1, SUMF2, SVIP, SVOP, SYF2, SYMPK, SYNGR3, SYT3, SYT4, TAFA1,
TAP2, TASOR, TAX1BP1, TBC1D19, TBC1D2, TCF24, TCHH, TDRD7, TENM2, THAP7, THBD, THBS2, THRB, TIMP2, TLCD4, TLE6, TM2D2, TM4SF1, TM9SF3, TMED5, TMEM100, TMEM108, TMEM126B, TMEM184B, TMEM238,
TMEM259, TMEM276, TMEM33, TMEM50A, TMEM51, TMEM74, TMEM9B, TMPRSS9, TMUB1, TMX2, TMX4, TNFAIP2, TNFSF9, TOM1L2, TPD52L2, TPGS1, TPI1, TPP1, TPRG1L, TRAPPC5, TRAPPC6B, TRIM11, TRIM41, TRIM44, TRIM56,
TRIM65, TRIOBP, TSC22D4, TSPAN12, TSPAN3, TSPAN5, TSSK6, TTC21B, TTC33, TTYH1, TUBB4A, TULP4, TUSC3, TWSG1, TXNDC15, TYMP, UACA, UBE2Q2, UBE2W, UFSP1, UGCG, UGT8, UNC119B, UNC13A, USP8,
VAPB, VCF1, VEGFA, VEGFB, VHL, VIP, VOPP1, VPS26A, WDR91, WFDC1, WHAMM, WNT11, YAP1, YIPF3, YIPF4, YPEL1, YY1, ZBTB7B, ZDHHC14, ZDHHC20, ZFAND3, ZFAND6, ZFHX2, ZFR, ZFYVE21,
ZMAT3, ZNF219, ZNF23, ZNF365, ZNF467, ZNF622, ZNF654, ZNF771, ZNFX1, ZNHIT2, ZSWIM5, ZSWIM9

Decreased expression (554):
HJURP, BRCA2, SNRPE, ELAC2, KGD4, G3BP1, RAD54L2, MED12, MED1, RPL23, BORA, NIPBL, SKA1, RPL18, BCL7C, XPO5, PCK2, TMEM97, DCTPP1, PRKRA, WDR89, EPB41, SLC39A10, RPS16, DENND2B,
SMG7, RPS5, MRPL48, DICER1, PRADC1, ANK2, ELF4, PPAT, EIF3M, EIF4A1, RPL37A, TIMM9, CEP78, TAF1B, RBM25, C1orf53, ACACA, TNRC18, PHLDB2, COL1A2, DCHS2, RPL36A, FASN, SMC6, CHAF1B,
UTP14A, ELK4, RBBP6, RPS15, RUNX1, ACTB, UBP1, WDR4, SPC24, RBM8A, NAA40, METRNL, TCOF1, NCOR1, SYNE2, RPS24, PAQR4, MLH1, FABP5, CD93, MRPL30, NOTCH1, HEATR1, MEGF6, RPL9,
MEX3A, CALML3, RPS3, RPL34, PA2G4, SSR2, CIT, NSD2, LAP3, ZCCHC14, CTDSPL, CHD4, RPL13, EEF1AKMT1, ISG20L2, EEF1D, SSPN, UHRF1, STIL, NDUFS3, SRRM2, RPS11, STARD7, BAZ1A, GNPAT,
BRD8, TUBB2A, PPP2R5D, RACK1, GRK1, CDK2, NKRF, YARS1, TUBE1, GTF3C2, SLC7A5, IARS1, FANCD2, ZFP57, C18orf54, BEND3, RBBP7, RPL15, RPS8, CDC42EP1, RPS2, TIA1, ADSS2, UBL4A, RPL7A,
EIF2S2, LSM14A, DIP2B, CAD, ATP5MC1, TIAL1, MORC4, TDG, MAGEE2, LIG3, PDSS1, TADA2A, POLDIP2, GATAD2A, WDR45B, ATAD5, ABCB6, EIF4E2, CHSY1, PDCD11, NIP7, PARVA, PHF14, SHMT1, ACSF2,
FASTKD4, MKI67, TAF5, CNOT6, LARP1, NEO1, TANGO6, MPHOSPH9, IST1, PHF10, DTL, SNRNP40, HNRNPF, LBR, NACA, SKP2, RPS15A, SETD2, MYBBP1A, PAN2, HNRNPUL1, AATF, SLC7A6, POLG, YTHDF2,
LDLRAD3, C10orf143, GPHN, EPHB2, HCFC1, PIEZO2, PSMB3, CHST2, RTTN, INTS7, USP28, ARHGAP32, GRAMD2A, TAF4B, SLC39A5, HACD1, SEPTIN2, ZBTB8A, L3MBTL2, USF3, BZW2, UBN1, RPL13A, RPS28, CDC6,
CX3CR1, ATXN1L, PCGF6, PIAS2, KIF24, RPL19, OAZ2, MAZ, CDK4, TPRKB, UBN2, RPL10A, TRAIP, GARS1, GBF1, GEMIN5, RBM22, PRMT5, TAF2, SFSWAP, BAK1, LSM12, OCRL, RPL8, ZNF263,
RCOR1, BOK, LPAR4, ABI2, TRRAP, PGGT1B, PDPR, SMARCE1, RBM3, RCBTB2, SAP130, DDX51, ZNF496, MCM3, CDCA7, FH, JOSD1, NLN, KIF15, FBL, TK1, RSAD1, RPL30, ZNRF3, APMAP,
GTF3C4, HEXD, ANKRD52, IDH2, SOX12, PDZD4, GAPDH, AGK, PSMA5, ZNF280C, CARS1, DOT1L, PPRC1, HMGN1, EP400, DHX33, NPL, SLC6A4, TRA2B, TESMIN, ZMYM3, LDLR, GPX7, UNG, FST,
NIN, MBTD1, MYADM, POLR2A, MCM6, NRM, NFIC, RPL22, RPSA, MYL6, MDN1, TSPAN14, NOC4L, RPL7, RPL39, S100A11, PCYOX1L, ILF3, HMGN2, TMEM265, ENY2, COL1A1, EZH2, DDX42, RPL23A,
RSL24D1, RPL35A, SRRM1, SMC1A, HERC1, APPBP2, NCAPG2, DELE1, ZNF282, PHYKPL, SETDB1, TASOR2, RNF157, GMEB1, TEAD2, MSTO1, HEATR3, DHCR24, NVL, FLNA, NSD1, FCF1, ICE1, BLTP1, GEMIN4,
EIF4A3, APEX2, IMP3, PLXND1, FSAF1, PHKA2, JAG1, LMNB1, PPP6R3, RPL22L1, NID2, SLC26A2, PDS5B, VASP, POLA1, SNRPG, OSGEP, NSUN4, NFIA, C3orf70, SEC61A1, WASF2, MAGOHB, CARF, DDI2,
COL5A1, SHROOM3, NAA20, SLC26A6, MCRIP1, ACAT1, FKBP4, ESYT1, RPLP0, DEPTOR, SRCAP, TMEM131L, CDC25B, LARS2, SLC7A1, ASNS, SYT11, HACD2, DCTD, SRSF7, MYBL2, WDR5, AKAP6, E2F8, PHB2,
MORC2, PHLPP2, PPP2R3A, ANGEL2, CSTF1, FGFR3, SSBP1, DUSP11, ORC6, NMRAL1, TBC1D7, RSL1D1, C1QTNF6, SRSF6, POLE, PREP, NKTR, MAP7D3, PPAN, SRSF1, ADAM12, PCDH18, MDC1, THRAP3, SRSF3,
DDR1, CLUH, ZDHHC6, SMPDL3B, LRWD1, NOLC1, LTA4H, NAV3, ARHGEF26, TLR6, RPL17, HAUS2, CLN6, EIF3K, IHO1, RPS3A, CCAR2, SPRYD4, ETV6, TCERG1, XPO4, PDE7A, RBM12, RRP1B, PWWP2A,
URB2, NUP188, ALDH18A1, CDYL, CRIP2, MRPL23, RRM1, BRI3BP, EYA4, EEF1B2, FKBP10, SETD7, SLC1A4, FAU, H3-3A, DKC1, NONO, RPL12, RPS13, BCL7A, TSN, RPS18, N4BP2, BRAT1, QTRT2,
PTK2, EXO1, SEPTIN11, LRRC58, RPL11, BIRC6, CBFB, RPL5, CLSPN, PARP1, SEC16B, NSA2, ELOVL1, UTP25, GALNT17, NEIL3, UVSSA, SSR4, FANCA, ASIC3, ZNF318, EML4, SCAF11, ATP5MF, OBI1,
FAM177A1, PPIC, USP10, OFD1, BLMH, RPL3, RNF4, RAD51AP1, CASP2, BRIP1, CENPW, LCORL, CCT5, BOD1L1, PCLAF, E2F7, SF3A1, CCN4, POLR1B, USP36, TTLL4, OXA1L, CTC1, MRPS16, VASH2,
RANBP17, MTHFD2, VKORC1L1, BRPF1, BCL2L12, HNRNPL, PUS7L, NDST1, WDR43, DGCR8, ARMCX5, RPS25, SH3RF2, EEF1A1, RUNX2, RPL6, TBX5, FADS2, RPS4X, RBMX2, MTBP, HDAC3, EXOSC8, DGKH, KLHL42,
HAS2, THADA, RRP8, RPL27A, ATG2B, SGO1, NCOA6, ACTL6A, UGGT2, ZC3H11A, PRRC2C, MPG, ZNF704, PLEKHG2, E2F3, SMARCC1, GATAD2B, HCCS, EEF1G, MICAL1, LAGE3, SH3PXD2B, MED18, PRPS1, RPL18A,
TAF1D, FEM1B, ERCC6L, HECTD1

Gene set: GSE201217_2_v_1_usf2_mouse
pwk unirradiated control tail primary fibroblast wt none vs usf2 shrna treated pwk senescent days tail primary fibroblast knockdown ionizing radiation 15 gy (RummaGEO, )
Study: GSE201217
Link: https://rummageo.com/term-search?q=GSE201217
